Organism: Homo sapiens
Source: Harmonizome dataset GEO Signatures of Differentially Expressed Genes for Viral Infections
Set type: virus perturbation
Association: gene-virus associations by differential expression of gene following viral infection
Measurement: gene expression by microarray

Increased expression (300):
ZNF821, TNFRSF10A, CCN1, MYO15A, ZNF814, CCL20, CDK11B, MARCHF2, WNT6, CD300LF, KCNIP1, ARHGEF40, CEP63, TNRC18, AKAP13, RCBTB1, TLX1, IRX2, AUP1, ELOA, C3, CDC73, PSMA6, THAP12, MPDU1,
RUNX1T1, DLGAP3, RFLNA, GNAI2, ITPKC, HSPBAP1, CDV3, SLC39A14, ASIC3, TCN1, LEAP2, ZFP64, POPDC3, SAMD15, PYY, ADA2, TMOD1, RNF180, DBR1, MGC27345, EXOC2, TKTL1, SPRR3, PPP4R3B, BRPF3,
RAD1, B4GALT5, BCAT1, TCF4, SSTR5, OR2B6, SERPINB2, LRRC17, DERA, ZNF503, FYRD1, NCK2, SLC25A27, RP1L1, TAFA5, SSX2, CRHR2, CNNM4, LINC00294, DCTD, MYCBP, MXRA5, RNF217, MDFI, S100A10,
NRDE2, MTRF1L, CARMIL1, ARID5B, CD7, C19orf12, SPAG16, SAMD10, KCNN2, SLC43A3, DIO1, ACAA1, MTA3, MEFV, CIMAP1D, PIM1, CBFB, PLEKHA1, PIK3C3, MTHFD2, FRMD3, NXPH1, ZDHHC9, NIP7, DHX16,
FASTKD5, ZNF543, SERPINH1, FBXL12, RASGRP1, LPCAT2, EXOC5, UTP4, NR2F6, TULP4, MAFF, DMAP1, RPL13, INTS11, HYOU1, DLX1, ATG10, SLC7A11, GP1BB, RILPL1, HECA, GEN1, DTX4, PABPN1, GNG12,
RLIG1, GGCT, SRL, JPH3, OR7G2, IPMK, COL25A1, CHRNA9, MED18, GPATCH2L, CD38, CRTC3, FHIP1A, SOS2, ZNF615, UQCR11, DNAJC12, PRR7, ANKFY1, GSE1, CLVS1, NHERF2, LOC339803, PLOD2, GADD45G,
TRAP1, UQCRC1, KCNV2, FCGR2B, ACTR6, LRFN4, RFC4, EEF1A1, UPP1, ZNF181, ITGA7, LDLR, WT1, CRIM1, SERPINA7, LSM6, LRP1B, LAMTOR4, PRDM8, ZG16, WDR12, RSAD2, DPCD, TNP1, SLC22A5,
ARHGAP18, LOC100507388, FBF1, HNF1A, OTUD3, UBE2V1, STK3, ZNF112, CD99L2, RNF114, CDKN2D, OR9G4, HMBS, DOK3, ZC3H12C, GPKOW, TMEM107, NDUFA10, LY6K, DLK1, BTBD17, CAVIN2, SMARCA5, FSCB, NPPA,
PI16, MC4R, EPM2A, STATH, MEX3D, KCNN4, S100A3, BFSP2, PDXK, MYBL2, HAPLN3, ST8SIA4, ZNF18, BYSL, NEUROG3, FHOD1, CENPW, MSR1, EIF1AD, KRT14, LPAR3, KLHDC4, SERPINB13, MAP3K10, RECQL5,
PLIN2, TIMP2, TM4SF1, KHDRBS1, AKIP1, JARID2, POLD1, WBP11, PDCD2, MTDH, PDCL2, POLD3, STK39, FASTKD3, NAT10, TOP2A, UCP2, EGFL6, PRPF31, H2AC20, MSTO1, CENPVL1, H4C1, LIME1, STC2,
RSPO3, CENPA, RAE1, ZNF579, INSM1, ADAMTS12, SLC7A9, LRRTM2, SAV1, BANP, LOX, CELSR3, ADSL, DCN, HES3, ATP10B, S100P, PPP2R2B, RPE65, PPP6C, LDB3, PSMC4, TAPT1, IGF2BP3, MMP3,
HACL2, TXNDC12, IL1R2, SNHG9, LOC644656, SNRNP25, ZBTB22, CHERP, SLURP1, SLC16A1, LRRC59, SLC26A2, ALDH1L2, HLA-DRB3, TSPAN31, CLCN1, PRPF19, VCX2, AEN, CLASP1, PI4KA, CCL5, GALNTL6, HADH, TLNRD1

Decreased expression (300):
FAM53C, GUCY2C, SP7, RAB44, ZDHHC24, PDK3, TP53BP1, CHRDL1, PCDH19, PITX3, PLEKHF1, SBSN, SEPHS2, ALAS2, DPM1, SLC7A8, CAPZA3, DMRTB1, LXN, CLIP2, SPATA9, GSK3A, PIBF1, CIMAP1A, HOXD4,
ADRA2A, ACY1, FAM162A, GATAD2A, RCOR3, AGTR2, SFT2D1, EMC2, MYSM1, ZNF618, SNX33, CD6, DNM1P35, OR2C1, CHMP7, OR10G7, PLEKHO1, HIGD1C, GCAT, FMC1, TSPOAP1, DDX59, TET2, EEF1A2, PTMA,
SLC22A4, CD3G, TFAP2D, GLCCI1, ABRA, GHDC, DHX8, CCDC106, AFG2B, MAN2C1, PDHX, GOLGA1, SACK1F, USP44, LINC00307, LAT2, TTLL8, LRRC32, CD276, TOP6BL, CAPN3, METTL3, ITGAD, ANKRD40, TIMELESS,
WNT2B, PRSS46P, FN3K, AKNAD1, RHOD, IFNA10, VSTM2B, TARS3, NFE2L2, EPAS1, CCL23, HLA-DQB2, EIF4A1, THRSP, BTG4, LOC100132790, MYL11, MGAT5, SCRN1, RPLP2, SNHG5, EIF3I, SCML2, ECPAS, TLR3,
RIC8A, BET1, HSP90AB3P, TBC1D30, CFAP107, SARM1, CCDC102A, CIBAR2, DDX42, GREM2, COG5, ATP13A2, TACC3, PIP5K1A, IK, IL36RN, EPPIN, CAV1, RIBC2, RASAL2, COMMD9, GABBR2, RBM34, SH2D4A, KARS1,
TMEM204, IKZF3, TMEM91, KLK9, CDC34, IRAG1, RAB40C, MRPL12, MBD2, CSNK1G3, MAGI2, NEMF, TP53I11, SPTA1, MOCS3, CDK5RAP3, RASGEF1B, GMCL1, BPTF, FIBP, RFX2, FEZ1, TMED4, MAN2A2, PCED1A,
VDAC1, COQ7, TSG101, MRPL30, COL6A3, KCTD13, KBTBD11, TPST1, HJV, GPR63, SULT2B1, MUC4, MAP3K8, BANF1, RNF34, THBS3, RBSN, GTF2I, CADM3, PPP2R2C, KCNE2, CDC42EP4, ZAP70, HMGB3P1, GNB5,
MAPKAPK5-AS1, PHF7, BTBD6, PHKG1, MYO5B, POLD4, GRIK5, KLHL21, NKAIN1, LRRC39, KCNK3, ZNF768, ARID3A, NSD1, TYSND1, GLT6D1, GK5, RLN3, PANX2, ADAMTSL4, PFN3, FAM107A, TRIP6, RIMBP2, FABP4,
ZFPL1, KIAA0408, TMEM123, TBC1D25, CBR1, MCOLN3, SERF2, PI4K2A, SLC25A34, ZIC3, MKS1, GALNT13, SAMD4B, LYPD5, YJU2, DDX20, ENO4, TEK, ACYP2, NUDCD1, KIF26A, NFYA, ARHGAP9, MAP3K13, KLF13,
NEO1, RNF146, RAB1B, TAF1A, OR6W1P, TSC22D2, RHOF, RMC1, NPBWR2, HOXC4, LGALS9, TNFRSF10B, PLXNB1, OR4C12, TTYH2, NRSN1, LOC401176, CASQ1, MAGEB3, CDC45, OST4, LCE1A, HTRA1, CDC5L, MINPP1,
RARS2, LOC100507053, PAM, CCDC83, PSMD6, FAN1, FOXP2, C9orf152, CTSH, PPP2R3A, SLC13A2, RNASE4, FIGN, HS3ST5, SHFL, ZNF526, EMC6, FAM153A, ITGB4, OSM, SUMO3, ZNF274, TEX56P, RRM2, MMP13,
PLA2G3, IRAK1BP1, TXNDC2, RDH5, PIGZ, CPSF1, RASSF1, KCTD14, TDRKH, TSPAN6, SLC25A30, TMEM185B, CLRN1, DNAJB9, TIMM8A, RPL13AP3, IYD, ARID4A, ZNF410, ISG15, SYNE2, MAN2B1, SP4, ADIPOR2, RERGL

Set: SARS-CoV MA15_Day4-PFU-10^5_None_GSE33266
Study: GSE33266
Link: http://www.ncbi.nlm.nih.gov/geo/query/acc.cgi?acc=GSE33266
